Set: fluphenazine-5234
Species: Homo sapiens
Database: Harmonizome dataset CMAP Signatures of Differentially Expressed Genes for Small Molecules
Set type: small molecule perturbation
Association: gene-small molecule associations by differential expression of gene following small molecule perturbation
Measurement: gene expression by microarray

Increased expression (99):
SYNE3, MALL, SLC7A8, BCAP29, ETV5, PLCD1, NEAT1, AQP3, RNASE4, PMAIP1, SLC7A11, KIF3C, PLAU, ADGRG1, IGFBP3, TLR2, EGR1, MBNL2, TLE4, PRB4, POFUT1, CHRNA3, SRCAP, BMERB1, SYT12,
KLF2, MUC5AC, ACOT11, CHRNB1, FGFR1, GEM, PBXIP1, TRIM2, GADD45A, GPR143, PPIL2, CTSZ, SLC2A3, MARK4, CUL7, BORCS6, INSIG1, SEMA3B, TM4SF1, SFI1, KLHL24, MSMB, SLC1A4, TNFAIP3, IFI6,
NEBL, CCNG2, SMAD3, SLC16A5, IRF9, CEMIP, SOX9, MAFF, PCOTH, PITPNM1, ATF3, IFI27, ZNF614, CTNS, WIPI1, CGA, SDHB, RAB40C, ZMIZ2, SAT1, IRF8, ZNF165, CLCN7, HMOX1, BHLHE40,
DIO2, PLAUR, AHNAK2, PPP1R15A, ARTN, MXD4, CRY2, ISG20, IRS2, CLCN6, IFIT1, PHLDA1, EMP1, APOBEC3B, FLJ22184, DNAJB9, AP5Z1, LPIN1, DDIT4, OR2B6, ATXN1, ITPR1, KCNK12, BIRC3

Decreased expression (98):
- METTL16 (methyltransferase 16, RNA N6-adenosine)
- ARHGEF11 (Rho guanine nucleotide exchange factor 11)
- IFT54 (intraflagellar transport 54)
- BLNK (B cell linker)
- ADRA2C (adrenoceptor alpha 2C)
- ZNF675 (zinc finger protein 675)
- PODNL1 (podocan like 1)
- ZNF205 (zinc finger protein 205)
- DOCK1 (dedicator of cytokinesis 1)
- GPRIN2 (G protein regulated inducer of neurite outgrowth 2)
- NOL12 (nucleolar protein 12)
- TRDMT1 (tRNA aspartic acid methyltransferase 1)
- BATF (basic leucine zipper ATF-like transcription factor)
- TAB1 (TGF-beta activated kinase 1 (MAP3K7) binding protein 1)
- C5AR2 (complement C5a receptor 2)
- EPB41L5 (erythrocyte membrane protein band 4.1 like 5)
- SLC2A8 (solute carrier family 2 member 8)
- FPGS (folylpolyglutamate synthase)
- CUL9 (cullin 9)
- HOXA4 (homeobox A4)
- PIGQ (phosphatidylinositol glycan anchor biosynthesis class Q)
- RAD54L2 (RAD54 like 2)
- B3GALT4 (beta-1,3-galactosyltransferase 4)
- SKI (SKI proto-oncogene)
- ADAM15 (ADAM metallopeptidase domain 15)
- STARD5 (StAR related lipid transfer domain containing 5)
- FBXO31 (F-box protein 31)
- LINC00339 (long independently transcribed non-coding RNA 339)
- FKBP5 (FKBP prolyl isomerase 5)
- ZNF76 (zinc finger protein 76)
- INPP5E (inositol polyphosphate-5-phosphatase E)
- LY6G6C (lymphocyte antigen 6 family member G6C)
- CAMK4 (calcium/calmodulin dependent protein kinase IV)
- FURIN (furin, paired basic amino acid cleaving enzyme)
- ZNF254 (zinc finger protein 254)
- SCN1B (sodium voltage-gated channel beta subunit 1)
- EHMT1 (euchromatic histone lysine methyltransferase 1)
- CDADC1 (cytidine and dCMP deaminase domain containing 1)
- ARMC6 (armadillo repeat containing 6)
- DUSP8 (dual specificity phosphatase 8)
- NPFFR1 (neuropeptide FF receptor 1)
- ARHGEF16 (Rho guanine nucleotide exchange factor 16)
- KCNN4 (potassium calcium-activated channel subfamily N member 4)
- RIPK1 (receptor interacting serine/threonine kinase 1)
- MPP2 (MAGUK p55 scaffold protein 2)
- POPDC3 (popeye domain cAMP effector 3)
- ZNF446 (zinc finger protein 446)
- GEMIN8 (gem nuclear organelle associated protein 8)
- CDK3 (cyclin dependent kinase 3)
- CDHR2 (cadherin related family member 2)
- TBL3 (transducin beta like 3)
- ERCC4 (ERCC excision repair 4, endonuclease catalytic subunit)
- TLR5 (toll like receptor 5)
- ALPK1 (alpha kinase 1)
- WFDC2 (WAP four-disulfide core domain 2)
- FMOD (fibromodulin)
- ERN2 (endoplasmic reticulum to nucleus signaling 2)
- RPL13P5 (ribosomal protein L13 pseudogene 5)
- LHX1 (LIM homeobox 1)
- SCD5 (stearoyl-CoA desaturase 5)
- PPP1R9A (protein phosphatase 1 regulatory subunit 9A)
- TRPM4 (transient receptor potential cation channel subfamily M member 4)
- GALK1 (galactokinase 1)
- KYAT1 (kynurenine aminotransferase 1)
- USP5 (ubiquitin specific peptidase 5)
- DENND2B (DENN domain containing 2B)
- KITLG (KIT ligand)
- PLEKHM2 (pleckstrin homology and RUN domain containing M2)
- ARSB (arylsulfatase B)
- SECTM1 (secreted and transmembrane 1)
- MMP3 (matrix metallopeptidase 3)
- ATP8B2 (ATPase phospholipid transporting 8B2)
- ACTL8 (actin like 8)
- MRPL41 (mitochondrial ribosomal protein L41)
- GRPR (gastrin releasing peptide receptor)
- HLA-J (major histocompatibility complex, class I, J (pseudogene))
- GFPT2 (glutamine--fructose-6-phosphate transaminase 2)
- MAP3K2 (mitogen-activated protein kinase kinase kinase 2)
- SLC67A1-AS (SLC67A1 antisense RNA)
- SF3A3 (splicing factor 3a subunit 3)
- HNRNPA3P1 (heterogeneous nuclear ribonucleoprotein A3 pseudogene 1)
- PADI1 (peptidyl arginine deiminase 1)
- GALNT14 (polypeptide N-acetylgalactosaminyltransferase 14)
- CIDEB (cell death inducing DFFA like effector b)
- SLC34A2 (solute carrier family 34 member 2)
- COX6A2 (cytochrome c oxidase subunit 6A2)
- BAHCC1 (BAH domain and coiled-coil containing 1)
- ZNF480 (zinc finger protein 480)
- KCTD15 (potassium channel tetramerization domain containing 15)
- PLEKHA2 (pleckstrin homology domain containing A2)
- KLHL12 (kelch like family member 12)
- CNNM1 (cyclin and CBS domain divalent metal cation transport mediator 1)
- B4GALNT1 (beta-1,4-N-acetyl-galactosaminyltransferase 1)
- SIX1 (SIX homeobox 1)
- PLEKHS1 (pleckstrin homology domain containing S1)
- OR2F1 (olfactory receptor family 2 subfamily F member 1)
- OPA3 (outer mitochondrial membrane lipid metabolism regulator OPA3)
- CEBPA (CCAAT enhancer binding protein alpha)
